Organism: Homo sapiens
Source: CM4AI KOLF21J CRISPRi Gene Perturbation Atlas, Harmonizome

Up-regulated genes (300):
STRA6 TAS2R46 AMER3 SPNS2 LYL1 MEIOB NFYB DYDC1 LMNB1 SLC30A2 OAZ3 FGF9 EFCAB7 EGR1 IRX3 PRDX1 PNMA8B PPP1R14C DRICH1 FAM107B ZNF664-RFLNA TMPRSS12 CAPN2 APOH WFDC11
NFE2 NLRC3 MIF DFFB TMEM272 LRRC7 BFSP1 TMPRSS13 MAPDA MESP1 CELF6 FDFT1 RPS15A ALLC GPR84 SLC46A3 TMEM71 USP28 TTC16 ABCA4 CMPK2 SYT9 TPST2 PRRT4 ELOVL3
TM2D3 PNLDC1 ACVRL1 HRG EXOSC5 FLI1 SLC22A13 NKX6-2 CXCL2 GDF9 SLC17A3 CLDN2 NACA TBC1D28 XAB2 TRIM17 OR2AG1 SF3B5 PCDHGA9 LOC124904542 SH3D19 NDST4 RAB5A LTC4S SYT6
TMPRSS6 ALPK3 MDC1 CCT5 FAM133A NDUFAF5 GABRA1 FOXP3 CIMIP2B TIAM2 CDK8 PPP1R2 HMGCS1 GJA4 UTP11 MAG OVCH2 RNF227 JHY A3GALT2 HTR1B RAD51AP2 C6orf118 NSMCE4A NPIPB15
PHF24 LOC124900192 AADACL3 GALNT15 EIF2S3B NEUROG2 RPS23 OR56A3 C10orf90 GRIN1 FIMP1 RNF180 SPINT4 THTPA DEFB134 ITGAE DAB2IP NLRP10 GAS2L2 SMO MYH13 TMEM178A EIF3F LAMP2 PCGF5
YWHAB NT5C1A COLEC10 DBH HNRNPR CCM2L EEF1A2 SPATS1 PBXIP1 UBE2NL CRHR1 MARCHF5 DBP MSH6 NCCRP1 SENP2 DRD3 CIROZ PIGF EMP3 ABCF3 RPL36A MLF2 HHATL FAM167A
VLDLR TEX52 RHOB DCAF1 SCRIB CIMIP4 CANX POSTN ISL1 FNDC9 IL7R ATP5PB MAGEA2B COL11A2 DBI NHSL3 JSRP1 OR52A5 KRT72 FAM209B SMPX OSTC HTR3E MYO1G ENPP3
ZAN P2RY2 GPX5 TMEM70 ZNF831 TMEM115 CAPZA1 SUSD2 NEK3 KLK11 B3GNT8 CSNK2A2IP ZNF441 FAM131C DQX1 SHE COA1 TXNDC2 SLC15A5 MLLT3 RACK1 TGFB1I1 PRAP1 AKR7L MACO1
TMPRSS11D SMIM10L1 LY96 SRGN TAFA1 H3-5 RASA4B RLBP1 RASGRF2 BLOC1S3 EDN3 MAB21L2 MLANA SERPINA1 HIGD2A C19orf73 TAF7L CFAP126 PIWIL3 NPIPA7 ENHO SPDYE9 ACER1 ATG7 PDCD1LG2
TNC POLR2D SP100 SCG2 PCSK1N LDHC ASDURF LOC122526780 ZBTB3 DROSHA MRPL22 DAAM2 NBPF1 HTD2 SPATA33 SFTPB MSL3 SELENOW PARVG VWC2 PIK3C2G RBM7 PLA2G5 LDB3 WDR46
KIF19 PADI1 PSMD13 NOS2 FAM240A ABCC4 FPR1 ISL2 ULBP3 SULT2A1 SDR9C7 LY6E FAM228A PRUNE2 TIMP4 RTN4 TRIM77 EAF1 TACSTD2 VSTM2A TRAPPC4 EPOP CNOT8 CATSPERZ GUCY2D
IL5RA IGIP WAPL NDUFB11 STK32C RAD9B ERICH6B ZSWIM2 SMAD3 NPB KLHL35 PLEKHM3 PTPRQ SLC26A3 PFN4 ITGA10 IL12A ZNF143 HERC3 SPMIP11 CLCA4 GPR22 POC5 CHST5 MGAT4D

Silenced gene: RAB3GAP1
